# BRD-U44618005_-666_HA1E_6.0_h_10.0_um

Organism: Homo sapiens
Source: Harmonizome dataset LINCS L1000 CMAP Signatures of Differentially Expressed Genes for Small Molecules
Set type: small molecule perturbation
Association: gene-small molecule associations by differential expression of gene following small molecule perturbation
Measurement: gene expression by L1000 assay

Increased expression (68):
1060P11.3 ABHD6 AKR1C3 ASS1 BTG1 C5AR1 CA2 CANX CCNG1 CCNG2 CD47 CEBPD CELSR2 CLCA2 COL15A1 CRISP3 DAB2 DDIT4 DHCR24 FAM117A G6PD GPNMB GUSBP11 HBP1 HLTF
HOXA5 HTATIP2 IMPA2 INSIG1 IRS2 IVNS1ABP LAMP2 LEPR MAP3K5 MAP7 MARCHF6 MEIS1 MSMO1 MTSS1 MXI1 NEAT1 NFIL3 NID2 NR4A2 PAX8 PDCD4 PDZK1 PLCB1 PRTN3 RBPMS
RGS2 RGS5 RNF130 RPL37A RRAGD S100A9 S100P SCD SERINC1 SH3BP5 SKP2 SLC2A10 SLC38A2 SRGN SULT1C2 TOB1 TRIM29 VCAM1

Decreased expression (83):
- CXCL14 (C-X-C motif chemokine ligand 14)
- SMAD7 (SMAD family member 7)
- ENC1 (ectodermal-neural cortex 1)
- PHLDA2 (pleckstrin homology like domain family A member 2)
- PLEKHB1 (pleckstrin homology domain containing B1)
- MT1E (metallothionein 1E)
- ELK3 (ETS transcription factor ELK3)
- DLC1 (DLC1 Rho GTPase activating protein)
- UGCG (UDP-glucose ceramide glucosyltransferase)
- ETV5 (ETS variant transcription factor 5)
- EIF4G1 (eukaryotic translation initiation factor 4 gamma 1)
- ID2 (inhibitor of DNA binding 2)
- CCL2 (C-C motif chemokine ligand 2)
- EFNB2 (ephrin B2)
- CCL19 (C-C motif chemokine ligand 19)
- CBFB (core-binding factor subunit beta)
- LGR5 (leucine rich repeat containing G protein-coupled receptor 5)
- BDNF (brain derived neurotrophic factor)
- KLF10 (KLF transcription factor 10)
- FOSL1 (FOS like 1, AP-1 transcription factor subunit)
- IER3 (immediate early response 3)
- TGFBI (transforming growth factor beta induced)
- MT1F (metallothionein 1F)
- MT1M (metallothionein 1M)
- AP2M1 (adaptor related protein complex 2 subunit mu 1)
- THBS1 (thrombospondin 1)
- SERPINB2 (serpin family B member 2)
- F3 (coagulation factor III, tissue factor)
- NELL2 (neural EGFL like 2)
- NRIP3 (nuclear receptor interacting protein 3)
- HBEGF (heparin binding EGF like growth factor)
- NFKBIA (NFKB inhibitor alpha)
- F2RL1 (F2R like trypsin receptor 1)
- MAP1B (microtubule associated protein 1B)
- PRNP (prion protein (Kanno blood group))
- FOXG1 (forkhead box G1)
- TFPI2 (tissue factor pathway inhibitor 2)
- FJX1 (four-jointed box kinase 1)
- DKK1 (dickkopf Wnt signaling pathway inhibitor 1)
- MOK (MOK protein kinase)
- SERPINE1 (serpin family E member 1)
- MT1G (metallothionein 1G)
- EMP1 (epithelial membrane protein 1)
- GADD45B (growth arrest and DNA damage inducible beta)
- UAP1 (UDP-N-acetylglucosamine pyrophosphorylase 1)
- EIF5A (eukaryotic translation initiation factor 5A)
- ACTN1 (actinin alpha 1)
- NETO2 (neuropilin and tolloid like 2)
- ID1 (inhibitor of DNA binding 1)
- PDGFC (platelet derived growth factor C)
- TMEM100 (transmembrane protein 100)
- CASP7 (caspase 7)
- LTB (lymphotoxin beta)
- SORBS3 (sorbin and SH3 domain containing 3)
- NRG1 (neuregulin 1)
- TNFRSF12A (TNF receptor superfamily member 12A)
- MXRA7 (matrix remodeling associated 7)
- MSX1 (msh homeobox 1)
- CCND1 (cyclin D1)
- SMURF2 (SMAD specific E3 ubiquitin protein ligase 2)
- NAT1 (N-acetyltransferase 1)
- EPHA2 (EPH receptor A2)
- HEY1 (hes related family bHLH transcription factor with YRPW motif 1)
- DLX2 (distal-less homeobox 2)
- PHLDA1 (pleckstrin homology like domain family A member 1)
- MYC (MYC proto-oncogene, bHLH transcription factor)
- RASA1 (RAS p21 protein activator 1)
- RBP1 (retinol binding protein 1)
- FBN2 (fibrillin 2)
- BANK1 (B cell scaffold protein with ankyrin repeats 1)
- SEMA3C (semaphorin 3C)
- ARPC5L (actin related protein 2/3 complex subunit 5 like)
- FGF2 (fibroblast growth factor 2)
- JUN (Jun proto-oncogene, AP-1 transcription factor subunit)
- CYTH1 (cytohesin 1)
- LGALS3BP (galectin 3 binding protein)
- DUSP4 (dual specificity phosphatase 4)
- TGFBR2 (transforming growth factor beta receptor 2)
- KRT18 (keratin 18)
- CALB1 (calbindin 1)
- PSMD2 (proteasome 26S subunit ubiquitin receptor, non-ATPase 2)
- IER2 (immediate early response 2)
- MAP2K3 (mitogen-activated protein kinase kinase 3)
